BRD-K71671197
Homo sapiens, Harmonizome dataset LINCS L1000 CMAP Chemical Perturbation Consensus Signatures

Set type: small molecule perturbation
Association: gene-small molecule associations by differential expression of gene following small molecule perturbation
Measurement: gene expression by L1000 assay

Increased expression (249):
CTRB2, SACS, TMEM158, HOXC8, CTRC, SLC19A1, GRSF1, COL9A2, BOK, MAP2K3, TICAM1, RNF126P1, PDGFA, NFKB2, TGFBI, GAA, TIMCC, IL1B, UBTD1, DYNLL1, WWTR1, CELA2A, FOSL1, TEX13B, EHD4,
TRMT61A, GAMT, TRIM46, GPR4, LOXL2, URB1, ACTL7B, INS, LHX5, B3GAT1, PPY, RPL3L, UPK2, GALE, KRT23, NRG2, MEAK7, NFKBIE, CCDC70, DHRS12, TERT, G6PC3, GALNT2, RSPH6A, RAB40AL,
TNP1, EEF1AKMT2, NOP16, CCR3, DECR2, GP9, DDA1, IFNGR2, MCMBP, RFX2, AURKC, PPM1G, TBKBP1, CEND1, FNDC8, NOP14, CROT, PDE9A, LEF1, MELTF, CLCN1, IDUA, PCDH8, FABP4, PYGM,
TNIP1, TUSC2, CA6, THOP1, PIWIL2, CHPF, TCF7L2, MYF6, SYTL2, PIN1P1, SEPTIN10, PLA2G10, CRYBB2, CCDC40, ARHGEF9, TNN, PRDM8, OXCT1, ABHD8, EPHA2, CNP, PLA2G2E, PRMT1, LRPPRC, GRPEL1,
LETM1, UBE2G2, CELA3B, MRPL28, TIMM23, CRIM1, ZNF358, IMPDH2, PHLDA2, KCNQ4, ONECUT2, PDLIM2, NOP2, PHKG1, ITPA, TBX21, WDR1, SNAI1, CDX4, CLPS, IL17RC, PFAS, PDLIM7, IER3, TNS4,
LRRC3, CAVIN3, RAB11B, GDPD3, SORBS1, OR2H2, GPR32, PRSS1, PYY2, PLAU, SOCS2, MOK, KCNC3, TPI1, TPM2, BCL2L1, FSTL3, STX11, AARSD1, BCAR3, UPK3A, EGR1, KLF10, HOXA3, VGLL1,
AXL, SYDE1, PITX3, C3orf52, PRAMEF12, PYY, PON2, RUNDC3B, CFAP410, BFSP1, KCNAB3, RXFP3, URB2, CDK2AP1, CPB1, PEX7, ATMIN, CTNNA3, CAVIN1, MYH6, TSKS, PRRX2, DHRS7B, RAB11FIP5, PLK2,
AGPAT5, WNT6, RCC1, GLT8D2, CELA3A, F2RL1, H1-1, PDCD11, MAPK4, NCS1, TMC7, DNAH3, NPAS1, LMX1B, SOX9, IZUMO4, TNFRSF12A, GZMH, LARS1, TSPY1, DZIP1, CD151, PLIN3, EHBP1, PCDHA5,
SUGCT, LRRC15, UGGT2, GPR50, NAA80, TUBG1, ITGB4, CCT7, PSME3, HARS1, GALNT1, CELA2B, IKZF4, CACNG1, PLAAT2, TOM1L2, SLC12A4, TNNI2, MYBBP1A, FGF6, NFKBIB, EGR2, PF4, PNLIPRP1, TP53,
PRKN, INO80D, KCNQ2, MBL1P, LSP1, ST7L, MRTO4, RAB11FIP3, CUX2, GJC1, FASTKD4, TEX11, NHLH1, RAB3IL1, CDC37, ARR3, PDGFD, AEN, TOMM20, PANK2, KCNQ1DN, ZNF324B, TULP1, USP5

Decreased expression (278):
PTPN1, BDH1, ZNF672, CRYZ, ETS2, C2CD2L, SPTLC2, KDM5B, RAD9A, EMSY, CLEC2B, CIITA, IFNA16, ZBTB14, RBM4B, EZH2, UNC13B, ZNF816, HBP1, PRRC1, C2, GAB2, CENPC, ANKRD49, SYF2,
IMPA2, IFNA21, SNX2, ASF1A, GVINP1, LRRC31, MC2R, ASH1L, MBD4, SELL, LILRB5, RRP8, SNX13, MARCHF1, SCP2, TSC22D3, TESK1, PRODH, EFCAB14, PRKAB1, CCL18, SLCO2B1, GSTM4, BSDC1, COG4,
RFC4, NIPSNAP3B, ADAMTS6, ZNF274, ZNF451, SMG1, ZNF273, FCHSD2, ZNF318, CWC25, SAMSN1, GABPB1, NDUFB2, AIP, IFNA7, HAUS5, FOXN2, TJP1, GPATCH2L, IFNA14, SLC35A1, CYLC1, RESF1, CCDC93, TSHB,
ZNF75D, CYP2B6, ZNF529, TAAR2, SIGLEC1, FOXO4, FOXA1, GPR17, ZNF480, MS4A4A, LAX1, FCGR2B, INHBC, FCHO1, FOLR2, CDKN1B, MARCO, NSUN7, AP1G1, SUMO1, SAA3P, FASTK, CLEC4M, WNT2B, COPB1,
MEP1B, ERCC4, GSE1, ZNF702P, IKZF2, VPS39, TCN2, EIF1B, KAT6A, STX3, NTS, CPT1A, PLD1, SQSTM1, MSTN, FPGT, GBP2, ZNF223, CNTRL, DIAPH3, ZNF571, RAB6A, NCOA3, ZMYM6, C3AR1,
MTSS1, ASCL1, PIWIL1, SOX4, PSMD5, EVI2A, MAGEA8, OTUB1, XBP1, RNF122, POLR1HASP, TUT4, TAS2R14, REPIN1, NAA11, CLIC2, TRIM21, RALGPS2, PCDHGB6, ZSCAN9, ZNF507, PKN2, P2RY10, CNTN5, VAMP4,
CEACAM21, SCAMP1, EPB41L5, MRAP, ASTE1, PHF8, SCUBE3, LRIF1, TENT5C, HPGDS, RAB33A, ZNF675, PPP2R5A, CCDC71, PAX9, PYHIN1, POLR1F, ZNF345, AHCYL1, TXNRD1, SLC25A38, PLAAT4, NEK2, MFN1, ACAP2,
KLHL24, RPL17, SUCLG1, RHOT1, TAS2R16, NMBR, IFNA10, TGDS, ITIH4, HNRNPA0, FAM204A, MTARC2, PDPR, TXNIP, PRKY, TBCA, PDE3B, NSD3, ZNF767P, CRB1, CEP97, NMU, HMGCR, FKBP15, GPA33,
COX8A, TRAPPC6A, GGA3, ANKHD1, TNFAIP1, ZSCAN31, CDK2AP2, MED23, HINT1, PTPN22, NKX2-1, NR1H3, PJA2, XIAP, EIF4A2, DIAPH2, AMMECR1, OR7E24, ICAM3, ARL2BP, BTN2A1, CDCA8, POU2F1, ADAMDEC1, TRPA1,
GRAMD4, RSF1, LMNB1, EXOC7, TINF2, RPL15, ALDH1A1, PRSS16, RBM4, ARMCX5, APOL6, TAS2R1, CTAGE1, ARHGAP25, AKTIP, SELENOP, ZBED5, DCTN3, PEF1, AP5M1, ELK4, JUND, C1QB, MRPL48, OR2B6,
ZFP30, IFNA4, IGFBP5, UTY, NUPR1, CNR2, CCNI, NEK1, ARL6IP5, CASK, ZNF302, DNAJC24, TTI2, ZKSCAN4, ENPP4, CLCN6, MTMR8, VEZF1, CRYM, ZSCAN32, CNOT8, CBLN1, GNG13, ITPR1, BEX4,
ZXDC, ZC3HAV1, TMF1
